Omeprazole (sodium)_LS 180
Homo sapiens, Harmonizome dataset Tahoe Therapeutics Tahoe 100M Perturbation Atlas

Omeprazole (sodium) perturbation in LS 180 cell line (Tahoe Therapeutics)

Set type: drug perturbation
Association: gene-drug perturbation associations by differential expression of gene following drug perturbation
Measurement: gene expression by RNA-seq

Increased expression (100):
- MDM2 (MDM2 proto-oncogene)
- ANKRD11 (ankyrin repeat domain 11)
- LMO7 (LIM domain 7)
- RNF145 (ring finger protein 145)
- KDM3A (lysine demethylase 3A)
- ZFAND3 (zinc finger AN1-type containing 3)
- RBM39 (RNA binding motif protein 39)
- HNRNPU (heterogeneous nuclear ribonucleoprotein U)
- GFPT1 (glutamine--fructose-6-phosphate transaminase 1)
- PUM2 (pumilio RNA binding family member 2)
- SPTBN1 (spectrin beta, non-erythrocytic 1)
- EEF2 (eukaryotic translation elongation factor 2)
- SLC7A11 (solute carrier family 7 member 11)
- MBNL2 (muscleblind like splicing regulator 2)
- WDR43 (WD repeat domain 43)
- IARS1 (isoleucyl-tRNA synthetase 1)
- TAF1D (TATA-box binding protein associated factor, RNA polymerase I subunit D)
- ANKRD17 (ankyrin repeat domain 17)
- GRB10 (growth factor receptor bound protein 10)
- GOLGA4 (golgin A4)
- DYRK1A (dual specificity tyrosine phosphorylation regulated kinase 1A)
- PPP2R2A (protein phosphatase 2 regulatory subunit Balpha)
- TTC3 (tetratricopeptide repeat domain 3)
- MYO1E (myosin IE)
- COG5 (component of oligomeric golgi complex 5)
- GARS1 (glycyl-tRNA synthetase 1)
- KIF5B (kinesin family member 5B)
- PSME4 (proteasome activator subunit 4)
- WAC (WW domain containing adaptor with coiled-coil)
- VEGFA (vascular endothelial growth factor A)
- LUC7L3 (LUC7 like 3 pre-mRNA splicing factor)
- HSPA8 (heat shock protein family A (Hsp70) member 8)
- NCKAP1 (NCK associated protein 1)
- MUC5AC (mucin 5AC, oligomeric mucus/gel-forming)
- RPS2 (ribosomal protein S2)
- PPP1R15A (protein phosphatase 1 regulatory subunit 15A)
- RAB3GAP1 (RAB3 GTPase activating protein catalytic subunit 1)
- EIF3A (eukaryotic translation initiation factor 3 subunit A)
- HNRNPC (heterogeneous nuclear ribonucleoprotein C)
- ARIH1 (ariadne RBR E3 ubiquitin protein ligase 1)
- EEF1A1 (eukaryotic translation elongation factor 1 alpha 1)
- CTNNB1 (catenin beta 1)
- RSRC2 (arginine and serine rich coiled-coil 2)
- ZFC3H1 (zinc finger C3H1-type containing)
- BZW1 (basic leucine zipper and W2 domains 1)
- EREG (epiregulin)
- GBE1 (1,4-alpha-glucan branching enzyme 1)
- RAB1A (RAB1A, member RAS oncogene family)
- H2AC6 (H2A clustered histone 6)
- PAPOLA (poly(A) polymerase alpha)
- DHX15 (DEAH-box helicase 15)
- CNOT1 (CCR4-NOT transcription complex subunit 1)
- HNRNPDL (heterogeneous nuclear ribonucleoprotein D like)
- PUM1 (pumilio RNA binding family member 1)
- FUBP1 (far upstream element binding protein 1)
- YME1L1 (YME1 like 1 ATPase)
- RPL3 (ribosomal protein L3)
- PRRC2C (proline rich coiled-coil 2C)
- NCOR1 (nuclear receptor corepressor 1)
- TFG (trafficking from ER to golgi regulator)
- AP3B1 (adaptor related protein complex 3 subunit beta 1)
- YWHAE (tyrosine 3-monooxygenase/tryptophan 5-monooxygenase activation protein epsilon)
- MYO5B (myosin VB)
- EXT1 (exostosin glycosyltransferase 1)
- SLMAP (sarcolemma associated protein)
- EWSR1 (EWS RNA binding protein 1)
- SMG7 (SMG7 nonsense mediated mRNA decay factor)
- KMT2E (lysine methyltransferase 2E (inactive))
- SPAG9 (sperm associated antigen 9)
- TRA2A (transformer 2 alpha homolog)
- TNFRSF10B (TNF receptor superfamily member 10b)
- PPP6R3 (protein phosphatase 6 regulatory subunit 3)
- MARCHF6 (membrane associated ring-CH-type finger 6)
- KDM6A (lysine demethylase 6A)
- DHX9 (DExH-box helicase 9)
- FAT1 (FAT atypical cadherin 1)
- CTNNA1 (catenin alpha 1)
- PSMD14 (proteasome 26S subunit, non-ATPase 14)
- CUX1 (cut like homeobox 1)
- TNKS (tankyrase)
- GPBP1 (GC-rich promoter binding protein 1)
- TES (testin LIM domain protein)
- ARHGAP21 (Rho GTPase activating protein 21)
- MPRIP (myosin phosphatase Rho interacting protein)
- DSCAM (DS cell adhesion molecule)
- FOXJ3 (forkhead box J3)
- UBR4 (ubiquitin protein ligase E3 component n-recognin 4)
- SRRM2 (serine/arginine repetitive matrix 2)
- SLC25A36 (solute carrier family 25 member 36)
- REV3L (REV3 like, DNA directed polymerase zeta catalytic subunit)
- ASCC3 (activating signal cointegrator 1 complex subunit 3)
- AUH (AU RNA binding methylglutaconyl-CoA hydratase)
- BTAF1 (B-TFIID TATA-box binding protein associated factor 1)
- YTHDC1 (YTH N6-methyladenosine RNA binding protein C1)
- HSPA9 (heat shock protein family A (Hsp70) member 9)
- GPHN (gephyrin)
- BTBD9 (BTB domain containing 9)
- GSK3B (glycogen synthase kinase 3 beta)
- MATR3 (matrin 3)
- RIGI (RNA sensor RIG-I)

Decreased expression (100):
GAPDH HSP90B1 NDRG1 GPRC5A TXNIP PTMA PHLDA1 TNS4 RPL35A SERPINB1 HSP90AA1 PABPC1 CEMIP PERP FTL KRT19 RPS19 RPLP0 ATP1B1 S100A6 TPT1 RPLP1 KRT18 FTH1 LDHA
S100A10 RPS6 LOC112694756 MUC6 TMSB10 PTBP3 ENO1 MT2A RPL12 CALM1 RPL9 TPM4 RPL23 HSPD1 HSPA5 HSP90AB1 LGALS4 VDAC1 RPL19 AGR2 SLC12A2 PRSS3 RPL34 MT1X FOSL1
KLF3 AHNAK GSTP1 RPS13 RPS8 FOS CEACAM5 PKM RPL31 ATP8B1 ANXA2 PTEN RNF43 TFF3 PFN1 UQCRB FHIT CLDN7 EGR1 P4HA1 CADPS RPL36 EPCAM RPL11 NUCKS1
MT1E POTEF CD9 RPS24 TSC22D1 PDIA3 CCNI RPL21 LRRFIP1 GCC2 RPL7A RPLP2 RPL8 RPL18 SLC25A5 LOC102724023 RPL7 RPL27A MUC17 RPL32 EEF1G ESYT2 HMGA1 SLC2A1 RPS25
